Silenced gene: ZNF177
Species: Homo sapiens
Database: CM4AI KOLF21J CRISPRi Gene Perturbation Atlas, Harmonizome

Up-regulated genes (217):
ACADL, ACTG2, AHDC1, AJM1, AKAP17A, AKR1B15, ALG14, ALOX12, ALX4, AMBP, ANKRD42, ANKUB1, APLP2, APOL3, APOL6, ARSF, ASAH2, ASCL2, ATXN2, AVPR1A, AWAT1, AWAT2, B3GNT7, BEST3, BMP6,
BTNL8, C10orf105, C19orf67, C22orf42, C5orf34, C5orf46, C9, CALML6, CALR3, CARNS1, CATIP, CCL27, CCN6, CCNI2, CCR7, CD80, CFAP100, CLEC18C, CLEC4D, CNGB1, CPLX1, CRYBB2, CSF1R, CSF3R, CSTF2T,
CTSF, CYP2A6, CYREN, DLX4, DNAI7, DPRX, DRC1, DRC4, DUS1L, EGR2, ELAVL4, ENPP6, ENTPD6, EVI5, FBXO47, FCN3, FER1L6, FGF21, FKBP1C, FNDC1, FYB1, G6PC2, GAD2, GATA3, GBP4,
GBX2, GDF9, GGT5, GH1, GPR35, GRHL3, GRIN1, GUCY2D, H2BC1, H3-5, HES3, HGFAC, HIC1, HLA-DOB, HMX1, HPR, HSF2BP, IFNK, IL16, IL2RA, IL6, IRX3, ISCA1, ITGB7, IZUMO1,
JADE2, KCNK15, KLRC1, KNG1, KRTAP5-11, LAMTOR3, LCK, LCN8, LIPC, LMOD3, LTB4R2, LURAP1L, LY6G5C, LYLDT1, LYVE1, MAL, MBD3L3, MEOX1, MMP13, MPIG6B, MRPS17, MYG1, NCKAP1L, NKPD1, NMBR,
NPFFR1, NPIPB8, NR1I2, NUTM2F, OC90, OLIG3, OOSP1, OOSP3, OPRL1, OR2L2, OSBPL3, P2RX1, P2RY2, PARP10, PCDHB6, PCIF1, PDZD9, PEX5, PGPEP1L, PHGR1, PIK3C2G, PLEKHB1, PLGLB2, POLR3GL, PON1,
PPP1R3G, PRC1, PRDM10, PRR29, PRSS38, PSD4, PSTPIP2, PTGER4, RHOQ, RLN2, SCG2, SCN2B, SCNN1B, SDR16C5, SELE, SERPIND1, SFXN3, SHCBP1L, SIRPB2, SLC25A31, SLC25A46, SLC38A12, SLC6A1, SLC6A7, SLCO6A1,
SMCP, SOWAHC, SPATA4, SPINK14, SRSF12, SRSF7, ST8SIA5, STOML1, STX8, STYXL2, SYT15, SYTL4, TBATA, TBC1D3I, TEKTIP1, TEX19, THEM5, TMC3, TMEM132D, TMEM132E, TMEM215, TOMM20L, TRAF3IP3, TRAT1, TSPYL6,
TTPA, TUBB1, TUBG2, TXLNB, UBE2D1, UBXN10, UMOD, USP47, VOPP1, VTI1B, VWA5B2, WEE2, WT1, XKR8, ZNF503, ZNF808, ZWILCH
